Set: CSF1R.FLT1.FLT3.FLT4.KDR.KIT.PDGFRB.RET.TEK CPC014 VCAP 6H:BRD-K99749624-001-01-3:10
Species: Homo sapiens
Database: KEA3, L1000FWD kinase drug targets library
Content: genes that change under drugs that target the kinase (L1000)

Genes (422):
ABCA1, ABCA8, ABCC5, ABCF3, ABHD4, ABL1, ACBD3, ACSL1, ACSL3, ADAMDEC1, ADH1C, ADNP2, AGR2, AGT, AHR, ALDH1A1, ALDH2, AMD1, ANKRD10, ANKRD17, ANXA3, AOC1, AP1G1, APOBEC3G, APOD,
APPBP2, AQP3, AQP9, ARG1, ARHGAP29, ARHGAP32, ARPP19, ARPP21, ASPN, ATF3, ATP1B1, ATP2B1, ATXN1, AVEN, AVL9, BAZ1A, BCL2A1, BCLAF1, BEX3, BGN, BLM, BMP2, BRCA1, BTBD3, C2CD2,
CA2, CADM1, CALM1, CALML5, CARD10, CARMIL1, CASP8, CASP8AP2, CAV2, CCDC85B, CCL19, CCN1, CCNF, CD164, CD1E, CD24, CD36, CD59, CD9, CDH1, CDK12, CDK14, CEACAM5, CEACAM6, CEBPG,
CEMIP, CEMIP2, CFB, CHGB, CHI3L1, CHI3L2, CHMP4A, CHRNA3, CHST15, CLC, CLDN10, CMTM6, CNOT4, COPS8, CR2, CREB3L2, CSGALNACT1, CST1, CST3, CSTA, CSTF3, CTSH, CX3CR1, CXADR, CXCL14,
CXCL8, CYBRD1, CYTH1, CYTL1, DAPK1, DBI, DDX3X, DEGS1, DIDO1, DIXDC1, DLD, DNAJC12, DNM3, DOK5, DPP8, DPT, DSTN, DUSP14, DUSP5, DUT, DYNC1LI2, EFEMP1, EFNB2, EGR3, EIF1AX,
EIF5A, EMP1, ENC1, ENPP2, EPCAM, ERI2, ETF1, ETS2, F11R, F12, FABP4, FAM171A1, FAM193A, FAM50A, FASN, FASTKD5, FBXO11, FCGR1BP, FDPS, FEM1B, FERMT2, FGFBP1, FKBP1A, FOXD1, FOXG1,
FST, FXYD6, G3BP1, GABRP, GADD45B, GALNT7, GAS7, GATA2, GATM, GCG, GLO1, GMFB, GNA13, GNG11, GNPTAB, GOLGA8A, GOLM1, GPM6A, GPM6B, GPRC5B, GPX2, GRB14, GREM1, GRN, GRWD1,
GSN, GSTA1, GTPBP4, GTPBP8, GUSBP3, GZMB, GZMH, H1-2, H2AC25, H2AC8, H2BC12, H2BC12L, HES1, HEXIM1, HEY1, HGF, HIPK1, HIVEP2, HK2, HLA-B, HLA-E, HLA-F, HLA-G, HLX, HMGCS1,
HMOX1, HOXA5, HOXC10, HOXC6, ID1, ID3, IFRD1, IGFBP3, INSIG1, IRS2, ISCA1, JADE2, JAG1, JMJD6, KCTD12, KDM5D, KLF10, KLF6, KRCC1, KRT13, KRT14, KRT18, KRT6B, LACTB2, LGALS2,
LHFPL6, LYN, LYRM4, LYZ, MAGED2, MAP2K3, MARCHF6, MARCKS, MCL1, MED13, METTL9, MGLL, MICOS10P1, MIR22HG, MKNK2, MMP9, MPPED2, MREG, MRPL57, MS4A4A, MTA1, MTDH, MUC5B, MYC, N4BP2L2,
NCOA6, NEMP1, NF1, NFIL3, NFX1, NKX2-2, NMT1, NOSIP, NPY, NR4A3, NRIP1, NSDHL, NT5E, NUP62, NUP98, OAT, OLFM4, OSMR, P2RY14, PALLD, PAM, PBX1, PCK1, PCLO, PCM1,
PDE4DIP, PDHX, PDIA3, PDLIM5, PELI1, PHLDA1, PIK3R1, PLAGL1, PLEKHF2, PLK2, PLPP3, PMP22, PMS1, POSTN, PPBP, PPFIBP1, PPM1A, PPP1CB, PPP1R10, PPP2R3C, PRAME, PRDX4, PRG2, PRKAR2B, PRKCB,
PRNP, PRR7, PSAP, PSPC1, PTN, PTP4A1, PTPRN2, PURA, PXDN, RAB14, RAB1A, RAB29, RAB5B, RALGAPA1, RALGAPB, RAPGEF2, RGS1, RGS2, RGS4, RNF11, RNF139, RRAS2, RTL8C, RTN4, RUFY3,
RUNX1, RUNX3, RXYLT1, RYBP, S100A10, S100PBP, SAT1, SCD, SCYL3, SDC2, SEL1L3, SELENBP1, SELENOP, SEMA6A, SEPHS2, SERPINE2, SETX, SGCB, SGK1, SH3GLB1, SLC11A2, SLC20A1, SLC24A3, SLC25A36, SLC2A10,
SLC2A6, SLC7A8, SMS, SMYD2, SNX2, SOD2, SORBS2, SORL1, SOSTDC1, SOX4, SPARC, SPARCL1, SPATS2L, SRGN, SSB, SST, STAR, STK17B, STK39, STXBP1, SULF1, SYT1, TASOR, TBX3, TFAM,
THAP12, THUMPD1, TIE1, TIMP3, TLE1, TM9SF3, TMCC1, TMEM123, TMEM14B, TMEM176A, TMEM255A, TNFSF10, TNKS, TNPO1, TOX3, TPP2, TRA2A, TRAPPC3, TRIM2, TSPAN7, TTC28, TUBB2A, TUG1, TXNIP, UBE2D1,
UBE2E1, UBE3C, UBL3, UCP2, UGCG, USP3, UTP14C, VGLL4, VIM, VLDLR, VNN1, WASF3, WBP2, WNT5A, XIST, XYLT1, YY1, ZC3H13, ZFC3H1, ZMYM2, ZNF423, ZNF589
